Organism: Homo sapiens
Source: DSigDB
Evidence: expression signature from Connectivity Map microarrays

Down in HL60 cells (4):
RCC1 KHSRP PPP3R1 NPM3

Up in HL60 cells (2):
PAK3, L1CAM

Down in MCF7 cells (2):
GNL3L, ZNF652

Up in MCF7 cells (1):
- RCC1 (regulator of chromosome condensation 1)

Compound: morantel
